# BRD-K39617634

Organism: Homo sapiens
Source: Harmonizome dataset LINCS L1000 CMAP Chemical Perturbation Consensus Signatures
Set type: small molecule perturbation
Association: gene-small molecule associations by differential expression of gene following small molecule perturbation
Measurement: gene expression by L1000 assay

Increased expression (262):
CD19, CES1, CLEC2D, MS4A1, MUC5B, POPDC3, PAX5, TSPAN8, HLA-DRB1, TCL1A, CD22, MYRF, FXYD1, EVI5, PTDSS1, SLC36A1, HPX, F5, SP140, ACTN2, SYNE3, KLHL41, DHPS, USP22, HP,
HTATSF1, ZCCHC24, MYOT, FGA, SNHG32, CCR6, GAS7, CD79A, GPR35, PCSK6, TDO2, KIF21B, PXN, FGG, SGK1, FGL1, CPN1, CD37, ENO3, LOXL1, ALDOC, POU2AF1, TRPV2, THBS2, SLAMF7,
HLA-DRA, BANK1, UXT, CCR7, SERPING1, SCN3B, ITIH1, SMPX, PDE4DIP, URI1, ARHGAP26, ADH1B, SAV1, MYH3, ENTREP3, PHACTR1, ACSL4, NUDT3, RPL14, IL2RA, TNFRSF9, C8B, IRAK3, HLA-DPA1, COL6A1,
EFNA5, CD84, GFRA1, ATP2B2, SOX9, PTPN22, C3, FGB, BACH2, IPO7, BCAS4, CDK5RAP2, MARK4, AHSG, TDRD3, MMP19, DOP1B, TM9SF4, ADH1A, SYNPO2L, CD79B, CYP2E1, MACROH2A2, HLA-F-AS1, PLCG2,
CPN2, DENND1C, CYTIP, OR7A5, PDCD4, PRB4, P2RY10, SLC12A8, HGD, CFHR2, CYP2D7, VTN, LTA, SERPINA3, EIF3E, RHOG, PZP, CAV3, MYL2, CYP27A1, FCGR2B, TFR2, GPR171, ZNF277, TRIP10,
PIEZO2, AOX1, F3, SLA, SLIT2, CCKAR, RELN, CXCL13, CKM, C4BPA, MYL11, NFE2L3, STX10, SLCO4A1, SERPINC1, RARA, CDK14, ZNF79, GOLM1, ELMO1, HLA-DMA, MPST, SERPINA10, F2, DAPP1,
SH3PXD2A, SOX10, NSA2, EREG, KPNA3, CSRP3, GNAO1, IFNG, FOXO1, FES, SLC10A1, OLFM1, CD48, RAP1A, MYBPC1, AQP9, ADH1C, C5, LECT2, PAK3, PYGM, CEP250, CMPK1, ATXN8OS, DUSP22,
CR2, ZBTB16, IGBP1, HSPB3, POLR1E, SERPINA4, C2orf72, APCS, GAD2, IL18, CDK5R1, PRKCB, KCND3, ATP10B, SPANXD, CACNB4, PYGB, NSD3, SLPI, PIK3R5, MAPT, MYOM1, SLC2A6, BPIFA1, FN1,
UBOX5, ENC1, GPSM2, ATXN1, TMPRSS4, CCL19, ITGAX, CCDC69, PTGES, PTBP3, CLIP2, CETN3, LDB3, C1orf105, TAPT1, LGALS14, APOH, RAP2C, CYP2C9, MILR1, LILRB3, KLRK1, ANP32B, RPS16, KNG1,
SHB, TPM3, RIPK2, RARG, KCNE2, CEP15, PRELP, GTF3C5, FHL3, BAAT, AKAP13, SERPIND1, CYP1A1, FAM171A1, EOLA2-DT, MAP3K8, EIF3F, GRP, C6, ZNF778, SLC19A4P, RPL5, SEPTIN11, FNBP1, ZBTB18,
NVL, TNFSF14, TNNI3K, ESD, NPPA, CFTR, RRAS2, APOC2, C8A, CRP, DOK3, GVINP1

Decreased expression (273):
DDO, PMM2, RAB21, GBA3, UBE3B, MMRN2, GYPE, CNOT2, TMCO1, LRP2, RHD, TFDP2, PIGQ, SLC5A12, SEMA6D, CEP70, ENPEP, S1PR2, PCDHA2, BTF3P11, LIM2, TRADD, ACE2, SRSF6, SLC13A1,
RAVER2, KL, AHSP, TSPO2, GLRX5, HOXA5, HAT1, INPP4A, FGF2, TSPYL4, ARID4B, CFL1, TSPAN12, F2RL3, QPRT, GPR32, EPB42, HELLS, CD46, DDIT3, METTL22, EOLA2, GYPA, POU5F1B, SRSF7,
SYNCRIP, CCDC85C, HCCS, RASIP1, HCRTR2, L1TD1, TMX2, DEFA5, ZNF500, APOBEC1, CD1E, DNTT, ADNP2, UBIAD1, ISCU, GNPDA1, CCNB2, FAIM, ABCD2, TBX3, RBM34, SLC10A2, OCEL1, FCGR1A, PTGES3,
POGLUT1, LPAR6, PELO, ZBTB24, AKR7A2, NAA40, TEK, SLC22A11, LINC01587, CDH5, EOLA1, SLC22A2, FAM120C, SEMA3E, NAT8B, SNX29, SLC47A1, LDAH, CD164, CC2D2B, ZNF484, RRM2, TOX, ASTN1, IPPK,
CUBN, DPEP1, GDPD3, H2BC3, DENND1B, SHQ1, MLYCD, PLIN4, ZNF385D, HPS1, SNTG2, TRIM27, GIPC2, LYZL6, MYCT1, NOS2, SPRING1, AQR, NECAP1, QPCT, RNF14, KCNJ16, CRY1, SLC12A3, ZNF263,
OIP5, TNKS2, EDIL3, PNISR, SLC22A6, PKDREJ, RAB15, PSME3IP1, KCNK3, HILPDA, FLT1, MAGEC3, SAP30L, TBCE, GUK1, MTNAP1, DERA, FAM110D, VAMP8, MIS12, ZIC3, ESM1, SYNJ2BP, NUSAP1, SLC25A37,
RNPS1, ADGRG1, CA11, HHIPL2, TSHR, RER1, AQP3, GPR176, CD7, H1-10, CRYBA1, ATR, GNG11, UBE2J1, ODR4, RMDN3, SLC8B1, POLR2C, CCDC121, LPCAT1, ANAPC13, IRX5, EMC8, CCNC, EMCN,
ZNF34, CIAPIN1, TAS2R9, DHDDS, KDR, HMGN3, DCAF1, YAP1, DDX5, SERPINI1, SLC25A3, PBLD, TBC1D30, SPINK2, PTPRE, FLT4, GABRB3, HJURP, ADGRL4, UNG, SEMA6A, RAB3GAP2, DNAJC15, VANGL1, DOP1A,
DHFRP3, CCDC82, MC2R, VSIG10, HIGD1B, NPEPL1, NDUFB2-AS1, OSTM1, COQ9, MINPP1, DNMT3B, PRDM14, ALAS2, ZNF711, SLC33A1, KLF8, H1-5, ACTR5, FGL2, UBA5, TSPYL1, MROH9, ZNF10, ITGA7, S100A5,
ALDH3B2, GDPD5, TP53TG1, P3H4, GALR2, NIN, HAO2, SLC52A1, NEU2, CD2AP, MAN2A1, TARBP2, JTB, ECHDC2, PRSS16, PCCB, PHACTR2, DNAJC9, ATP5F1A, CNOT1, CAND1, BMP6, DGKE, ABCB9, CPSF6,
CLCA3P, KCNJ6, EGOT, NLGN1, RNF128, PAXBP1, CCDC33, PIH1D1, BBOX1, CFAP43, HAGH, MTMR9, LZTFL1, ZNF157, SAC3D1, RAB32, PART1, WAPL, RUNX2, UBFD1, PARP2, MTG1, ANGPT1
